Organism: Homo sapiens
Source: Harmonizome dataset NIBR DRUG-seq U2OS MoA Box Gene Expression Profiles
Set type: drug perturbation
Association: gene-drug perturbation associations by differential expression of gene following drug perturbation
Measurement: gene expression by RNA-seq

Increased expression (11):
- CCT7 (chaperonin containing TCP1 subunit 7)
- APRT (adenine phosphoribosyltransferase)
- KIAA1210 (KIAA1210)
- THOC6 (THO complex subunit 6)
- PYY (peptide YY)
- RPS16 (ribosomal protein S16)
- VPS28 (VPS28 subunit of ESCRT-I)
- MYL2 (myosin light chain 2)
- PGP (phosphoglycolate phosphatase)
- COX5B (cytochrome c oxidase subunit 5B)
- CDC20 (cell division cycle 20)

Decreased expression (3):
PSMD14, KLHDC4, RPL32

Gene set: AB-02-TI14_0.01uM
Dose=0.01uM, (R)-N-[2-Chloro-4-(piperazinosulfonyl)phenyl]-2-methyl-2-hydroxy-3,3,3-trifluoropropionamide, Pyruvate Dehydrogenase Kinase (PDHK;PDK) Inhibitors targeting PDK2, PDK3, PDK4 (Novartis, 10387163)
Link: https://pubchem.ncbi.nlm.nih.gov/compound/10387163
